Gene list: erythromycin-5329
Species: Homo sapiens
Database: Harmonizome dataset CMAP Signatures of Differentially Expressed Genes for Small Molecules
Set type: small molecule perturbation
Association: gene-small molecule associations by differential expression of gene following small molecule perturbation
Measurement: gene expression by microarray

Increased expression (99):
- AHI1 (Abelson helper integration site 1)
- AP2A2 (adaptor related protein complex 2 subunit alpha 2)
- APC (APC regulator of Wnt signaling pathway)
- APOC1 (apolipoprotein C1)
- ARFGEF1 (ARF guanine nucleotide exchange factor 1)
- ARTN (artemin)
- ATP11A (ATPase phospholipid transporting 11A)
- ATP8B2 (ATPase phospholipid transporting 8B2)
- CAPN15 (calpain 15)
- CASKIN2 (CASK interacting protein 2)
- CCDC69 (coiled-coil domain containing 69)
- CDK13 (cyclin dependent kinase 13)
- CEACAM6 (CEA cell adhesion molecule 6)
- CHKA (choline kinase alpha)
- CHKB (choline kinase beta)
- CPTP (ceramide-1-phosphate transfer protein)
- CRYBB2P1 (crystallin beta B2 pseudogene 1)
- CTNNBL1 (catenin beta like 1)
- CYP20A1 (cytochrome P450 family 20 subfamily A member 1)
- DDX31 (DEAD-box helicase 31)
- EIF2S2 (eukaryotic translation initiation factor 2 subunit beta)
- EIF3A (eukaryotic translation initiation factor 3 subunit A)
- FGFR1 (fibroblast growth factor receptor 1)
- GLUD2 (glutamate dehydrogenase 2)
- GUSBP3 (GUSB pseudogene 3)
- HABP4 (hyaluronan binding protein 4)
- HADHA (hydroxyacyl-CoA dehydrogenase trifunctional multienzyme complex subunit alpha)
- HDAC11 (histone deacetylase 11)
- HOXC8 (homeobox C8)
- HPS1 (HPS1 biogenesis of lysosomal organelles complex 3 subunit 1)
- HR (HR lysine demethylase and nuclear receptor corepressor)
- IFITM1 (interferon induced transmembrane protein 1)
- IFT54 (intraflagellar transport 54)
- IGFBP3 (insulin like growth factor binding protein 3)
- KANSL1L (KAT8 regulatory NSL complex subunit 1 like)
- KCNH2 (potassium voltage-gated channel subfamily H member 2)
- KCNJ3 (potassium inwardly rectifying channel subfamily J member 3)
- KCTD13 (potassium channel tetramerization domain containing 13)
- LAMC2 (laminin subunit gamma 2)
- LARP7 (La ribonucleoprotein 7, transcriptional regulator)
- LZTR1 (leucine zipper like post translational regulator 1)
- MAP4 (microtubule associated protein 4)
- MAPT (microtubule associated protein tau)
- MAST3 (microtubule associated serine/threonine kinase 3)
- MCF2L (MCF.2 cell line derived transforming sequence like)
- MED14 (mediator complex subunit 14)
- MZF1 (myeloid zinc finger 1)
- NAB1 (NGFI-A binding protein 1)
- NEK1 (NIMA related kinase 1)
- NF1 (neurofibromin 1)
- NF2 (NF2, moesin-ezrin-radixin like (MERLIN) tumor suppressor)
- NFIB (nuclear factor I B)
- NFKBIB (NFKB inhibitor beta)
- NFYA (nuclear transcription factor Y subunit alpha)
- NHERF2 (NHERF family PDZ scaffold protein 2)
- NKIRAS2 (NFKB inhibitor interacting Ras like 2)
- NR2C1 (nuclear receptor subfamily 2 group C member 1)
- NR4A1 (nuclear receptor subfamily 4 group A member 1)
- NRG2 (neuregulin 2)
- NXPE3 (neurexophilin and PC-esterase domain family member 3)
- OPA3 (outer mitochondrial membrane lipid metabolism regulator OPA3)
- PCSK6 (proprotein convertase subtilisin/kexin type 6)
- PDLIM7 (PDZ and LIM domain 7)
- PIAS2 (protein inhibitor of activated STAT 2)
- PKD1 (polycystin 1, transient receptor potential channel interacting)
- PLEKHA6 (pleckstrin homology domain containing A6)
- PLEKHG6 (pleckstrin homology and RhoGEF domain containing G6)
- PMAIP1 (phorbol-12-myristate-13-acetate-induced protein 1)
- PMS2P2 (PMS1 homolog 2, mismatch repair system component pseudogene 2)
- POFUT1 (protein O-fucosyltransferase 1)
- POT1 (protection of telomeres 1)
- PPM1F (protein phosphatase, Mg2+/Mn2+ dependent 1F)
- PPP2R3A (protein phosphatase 2 regulatory subunit B''alpha)
- RAB6A (RAB6A, member RAS oncogene family)
- RAD51B (RAD51 paralog B)
- RANBP3 (RAN binding protein 3)
- RSL1D1 (ribosomal L1 domain containing 1)
- RTEL1 (regulator of telomere elongation helicase 1)
- SCGB2A2 (secretoglobin family 2A member 2)
- SGCG (sarcoglycan gamma)
- SIPA1L3 (signal induced proliferation associated 1 like 3)
- SKA1 (spindle and kinetochore associated complex subunit 1)
- SNTA1 (syntrophin alpha 1)
- SPTLC1 (serine palmitoyltransferase long chain base subunit 1)
- SUPT3H (SPT3 homolog, SAGA and STAGA complex component)
- TAF4B (TATA-box binding protein associated factor 4b)
- TAFAZZIN (tafazzin, phospholipid-lysophospholipid transacylase)
- TAPBP (TAP binding protein)
- TCF7L2 (transcription factor 7 like 2)
- TMEM63A (transmembrane protein 63A)
- TMEM80 (transmembrane protein 80)
- TRIO (trio Rho guanine nucleotide exchange factor)
- TXNL4A (thioredoxin like 4A)
- UTP18 (UTP18 small subunit processome component)
- UTP25 (UTP25 small subunit processome component)
- VPS13D (vacuolar protein sorting 13 homolog D)
- VPS33A (VPS33A core subunit of CORVET and HOPS complexes)
- ZBTB25 (zinc finger and BTB domain containing 25)
- ZNF551 (zinc finger protein 551)

Decreased expression (99):
- EVPL (envoplakin)
- FAM222B (family with sequence similarity 222 member B)
- HSPA2 (heat shock protein family A (Hsp70) member 2)
- PMM1 (phosphomannomutase 1)
- PLD3 (phospholipase D family member 3)
- RAD54L2 (RAD54 like 2)
- TRMU (tRNA mitochondrial 2-thiouridylase)
- WDR91 (WD repeat domain 91)
- ADPRM (ADP-ribose/CDP-alcohol diphosphatase, manganese dependent)
- ZNF219 (zinc finger protein 219)
- C1orf159 (chromosome 1 open reading frame 159)
- ASH2L (ASH2 like, histone lysine methyltransferase complex subunit)
- ANXA2P3 (annexin A2 pseudogene 3)
- KDM5C (lysine demethylase 5C)
- ZNF324 (zinc finger protein 324)
- BAHD1 (bromo adjacent homology domain containing 1)
- BAP1 (BRCA1 associated deubiquitinase 1)
- ACYP2 (acylphosphatase 2)
- ZFP69B (ZFP69 zinc finger protein B)
- NDE1 (nudE neurodevelopment protein 1)
- ZBTB39 (zinc finger and BTB domain containing 39)
- C14orf132 (chromosome 14 open reading frame 132)
- RAB33B (RAB33B, member RAS oncogene family)
- RNASEL (ribonuclease L)
- XK (X-linked Kx blood group antigen, Kell and VPS13A binding protein)
- VAV1 (vav guanine nucleotide exchange factor 1)
- CAPG (capping actin protein, gelsolin like)
- FBXW12 (F-box and WD repeat domain containing 12)
- SLC19A2 (solute carrier family 19 member 2)
- SLCO4A1 (solute carrier organic anion transporter family member 4A1)
- RPH3AL (rabphilin 3A like (without C2 domains))
- SOWAHC (sosondowah ankyrin repeat domain family member C)
- ATAD5 (ATPase family AAA domain containing 5)
- TPCN1 (two pore segment channel 1)
- APOBEC3B (apolipoprotein B mRNA editing enzyme catalytic subunit 3B)
- CEBPA (CCAAT enhancer binding protein alpha)
- GTF2A1 (general transcription factor IIA subunit 1)
- SLC25A23 (solute carrier family 25 member 23)
- VEGFC (vascular endothelial growth factor C)
- SIRT6 (sirtuin 6)
- FA2H (fatty acid 2-hydroxylase)
- MYO1E (myosin IE)
- RIPK4 (receptor interacting serine/threonine kinase 4)
- DZANK1 (double zinc ribbon and ankyrin repeat domains 1)
- GNB1L (G protein subunit beta 1 like)
- FAM53B (family with sequence similarity 53 member B)
- BCORL1 (BCL6 corepressor like 1)
- LOC730101 (uncharacterized LOC730101)
- TSPYL2 (TSPY like 2)
- TCTN2 (tectonic family member 2)
- SCAMP3 (secretory carrier membrane protein 3)
- TAF5L (TATA-box binding protein associated factor 5 like)
- MEFV (MEFV innate immunity regulator, pyrin)
- NPM3 (nucleophosmin/nucleoplasmin 3)
- LMNB1 (lamin B1)
- ERI3 (ERI1 exoribonuclease family member 3)
- SLC27A6 (solute carrier family 27 member 6)
- ENTPD7 (ectonucleoside triphosphate diphosphohydrolase 7)
- IREB2 (iron responsive element binding protein 2)
- MVP (major vault protein)
- ZMAT5 (zinc finger matrin-type 5)
- PLXNA3 (plexin A3)
- ENO2 (enolase 2)
- SNX15 (sorting nexin 15)
- CEP97 (centrosomal protein 97)
- ALOX12P2 (arachidonate 12-lipoxygenase pseudogene 2)
- COQ6 (coenzyme Q6, monooxygenase)
- CAMKMT (calmodulin-lysine N-methyltransferase)
- MVD (mevalonate diphosphate decarboxylase)
- WARS2 (tryptophanyl tRNA synthetase 2, mitochondrial)
- PCSK7 (proprotein convertase subtilisin/kexin type 7)
- MGC12488
- SLC22A4 (solute carrier family 22 member 4)
- SLC36A1 (solute carrier family 36 member 1)
- ASPSCR1 (ASPSCR1 tether for SLC2A4, UBX domain containing)
- RFTN1 (raftlin, lipid raft linker 1)
- CHRM3 (cholinergic receptor muscarinic 3)
- MPI (mannose phosphate isomerase)
- YJU2 (YJU2 splicing factor homolog)
- SCAMP5 (secretory carrier membrane protein 5)
- RNF126P1 (ring finger protein 126 pseudogene 1)
- TUBA3C (tubulin alpha 3c)
- PTPN18 (protein tyrosine phosphatase non-receptor type 18)
- COL4A5 (collagen type IV alpha 5 chain)
- RPL23AP32 (ribosomal protein L23a pseudogene 32)
- PLCB3 (phospholipase C beta 3)
- CNNM1 (cyclin and CBS domain divalent metal cation transport mediator 1)
- ATG14 (autophagy related 14)
- SYCP2 (synaptonemal complex protein 2)
- CCDC121 (coiled-coil domain containing 121)
- SEMA4D (semaphorin 4D)
- PACS1 (phosphofurin acidic cluster sorting protein 1)
- SCD5 (stearoyl-CoA desaturase 5)
- TNS2 (tensin 2)
- ASAP1-IT1 (ASAP1 intronic transcript 1)
- PCDHA9 (protocadherin alpha 9)
- KCNMB4 (potassium calcium-activated channel subfamily M regulatory beta subunit 4)
- GLS2 (glutaminase 2)
- RIBC2 (RIB43A domain with coiled-coils 2)
